Silenced gene: GJC1
Species: Homo sapiens
Database: CM4AI KOLF21J CRISPRi Gene Perturbation Atlas, Harmonizome

Up-regulated genes (262):
ABCC2 ACTL10 ADGRD1 ADH6 AIPL1 AKR1C2 ALPK2 ANGEL2 APOA2 APOC2 ARB2A ARHGEF18 ARHGEF3 ARMC10 ASB5 ASCL5 ASTL ATG4A ATP13A5 ATP1A4 ATP8B4 AVPR1B BCO2 BDKRB2 BSPRY
C19orf38 C1QL2 C2CD4A C2CD4B C2CD4D C5orf58 CA4 CALR3 CCK CCNA1 CCNO CD68 CEACAM21 CELA2B CELA3A CEP83 CFAP99 CHADL CHGA CHRDL2 CIDEA CIMAP2 CIMIP4 CLIC5 CLRN1
CMKLR1 COL4A6 CPLX4 CPSF6 CRLF3 CRTAM CRYBA1 CSMD3 DDX17 DHRS2 DHX35 DLK1 DNAH1 DNAH12 DNAH6 DND1 DNTT DPRX DYDC1 DYTN ECRG4 EFHB EGFLAM EIF4E1B ELAVL3
ELAVL4 ENPP3 ENTPD3 EPM2AIP1 ERMN ETV3L FAM107A FAM131C FAM240C FAM90A1 FBXO15 FKBP8 FOXI2 FPR1 FYB2 G0S2 GATA4 GGACT GGN GIT1 GP1BB GPR37L1 GPR62 GPR75 GPR78
GPRC5D GRK7 GRM8 GSTA2 GTF2A1L GZMA HAP1 HBA1 HBQ1 HES2 HEY1 HMX2 HSD11B1 HSPB6 HYCC1 IFNK IL17D INSL6 ITGA11 ITGAM JAML KCNIP3 KCNS1 KCTD2 KIF4B
KLLN KRT7 LCT LHX2 LRRC36 LRRC55 LSMEM2 LYNX1 LYVE1 LZTS2 MAGEC3 MAP3K19 MINPP1 MIXL1 MMD2 MPIG6B MPP4 MROH6 MRPL53 MRPS17 MSX2 MYBPC1 MYO1G NACA2 NAT2
NFE2 NINJ2 NLRP14 NOXA1 NPFFR1 NPIPA7 NR1D1 NR1D2 NRAP NUP153 OR10A2 OR2A14 OR2A7 OR2AG1 OR56A4 OR5H2 OSBPL9 PADI3 PARP15 PATE1 PCDHA4 PCDHB10 PCP4L1 PFKFB1 PGAM2
PGAP6 PIGB PLCZ1 PLEKHJ1 PLET1 PMP2 PNPT1 PPP1R12A PPP1R14D PRB4 PRDM13 PRPH PSMA8 PSORS1C1 PTGER1 PTGS1 QTMAN RAMACL RAMP1 RGL4 RHAG RIIAD1 RIMBP2 RIPPLY2 RLN1
RNF121 RNF17 ROPN1L RSPH6A RXRB SCML4 SCNN1B SDR16C5 SDR42E2 SERPIND1 SETD6 SEZ6L SIGLEC15 SLC28A1 SLC46A2 SLC47A2 SLCO1C1 SLITRK3 SNRPA1 SORL1 SPACDR SPEGNB SPMIP10 SRD5A2 SRPX2
ST6GALNAC1 SVOP TAS1R1 TAS2R31 TAS2R50 TBX19 TCAF2 TEKTL1 TEX29 TGFB3 THPO TIGIT TMEM121 TMEM190 TMEM235 TMPRSS5 TNFRSF9 TNFSF10 TNFSF13 TNMD TNS4 TTBK1 TUBA4B TUBB1 ULBP3
UNC5CL UPK3B UPK3BL2 UTS2 VGLL4 WDR72 WDR76 WFDC13 ZDHHC13 ZNF404 ZNF660 ZNF740
